# SA-1463814

Organism: Homo sapiens
Source: Enrichr library LINCS L1000 Chem Pert Consensus Sigs
Set type: genes differentially expressed after treatment with a drug or compound
Resource: https://maayanlab.cloud/sigcom-lincs/#/Download

Up-regulated or higher (247):
ABCA3 ADAM12 ADAMDEC1 ADAMTS1 ADIRF AHNAK AHNAK2 AIDA AKR1B10 ALDH3A2 ALDH3B1 ALDH3B2 ALOX5AP AOC1 AOPEP AP1S1 APH1A ARHGAP29 ASNS ASS1 ATOX1 BCAT1 BHLHE41 BLVRB C2CD5
CACNA2D2 CAD CALB1 CAMSAP2 CCL11 CCL5 CCND1 CDC25B CDC42EP3 CDC42EP4 CDH17 CDH6 CEACAM7 CEMIP CFD CHGB CHRNA3 CLCA1 CLTB CNPY3 COL1A2 CTSE CXCL12 CYB561 CYBB
CYCS DEFA5 DES DHCR24 DKK1 DKK3 DNAJC12 DOK5 DPYD DPYSL2 EFNA5 EHD2 EMP2 ENO2 EPHB4 ETS1 FABP6 FCGBP FLRT3 FOSL2 FPGS FRS2 FUT8 FXYD5 FZD6
G3BP1 GALC GCH1 GEM GFPT2 GJA1 GPA33 GPRC5A GSTP1 HCFC1R1 HEBP1 HLA-DMA HLA-DPA1 HLA-DPB1 HLA-DQA1 HLA-DQB1 HNRNPH1 HOXC6 HPCAL1 HSPB8 IFI44 IFITM1 IFITM3 IFRD2 IGFBP2
IL13RA2 IL2RG IRS2 ITGA3 ITGA6 ITGAM ITGB4 ITK ITPK1 JCHAIN JPT1 JUP KLHL9 KRT15 KRT18 L1TD1 LCN2 LGALS3BP LGALS4 LHFPL6 LMNB1 LPAR6 LRRC41 LTA4H LUM
LY96 LYPD1 LYPLA1 LYZ MAB21L2 MAOA MAX MGAT4B MGP MMP2 MOXD1 MPO MRPL15 MRPL24 MSLN MSN MTMR11 MTUS1 MUC13 MX2 MXRA5 MYOF NDRG1 NEBL NEFM
NHERF1 NKG7 NMNAT2 NOL3 NQO1 NR2F1 NR2F6 NREP NRIP1 OLFM4 OLFML2A OPHN1 PARP2 PCP4 PDCD4 PEG10 PFKFB3 PGGHG PHOX2B PLAT PLCB4 PNMA2 POLR2K PPP1R3C PRKCI
PRODH PRPH PRSS3 PRUNE2 PTGER2 PXMP2 PYGB RAB13 RAB31 REEP5 REG1A REG1B RGS4 RGS5 RNF167 RRAS2 RTN1 S100A10 S100A11 SCD5 SCG2 SEL1L3 SELENBP1 SFTPA2 SHB
SLC12A8 SLC1A4 SLC38A1 SLC39A4 SLC4A7 SLC7A1 SORL1 SPAG4 SPARC SPATA20 SPINK1 SPOCK2 SPRY2 SRGN SRPX SRRM2 SSPN ST6GALNAC5 STK10 STUB1 SUPV3L1 SYNGR2 TAF15 TAGLN2 TARP
TBCB TCEA1 TFF1 TFPI2 TFRC TGFB2 TLR4 TM4SF1 TMEM164 TMEM230 TRH TRIM2 TRIM22 TUBB6 UNC13B UPP1 VPS28 WT1 XPO7 ZNF140 ZNF423 ZNF532

Down-regulated or lower (245):
ABAT, ABCA5, ABCC4, ACAA1, ACSL1, ACTA1, ADH1A, AHSG, AKAP9, AKIRIN1, ALB, ALDH1A1, ALDH8A1, AMBP, ANGPTL3, ANKMY2, ANO1, ANPEP, APOA2, APOB, APOC2, APOC3, APOM, AQP9, AREG,
ARG1, ARL4A, ASGR2, ASRGL1, ATP6V0B, BACH2, BEX4, BHMT2, BIK, BTBD3, C5, CBR4, CCDC69, CCN2, CCNC, CCNE1, CD36, CD59, CDC20, CDKN1B, CDKN2A, CDO1, CDS1, CELF2, CFH,
CFHR2, CGA, CHMP6, CHN2, CKS2, CLC, CLEC3B, CMC2, COBL, COCH, COMP, COPS2, COX7A1, CPB2, CPM, CRK, CSAD, CSF2RB, CSNK1E, CSRP2, CST6, CYFIP2, CYP2C8, CYP2E1, DDX42,
DIDO1, DLK1, DLX5, DNAJB6, ECHDC2, EDN3, EGR3, EIF3I, EIF5A, EPHX1, F5, FABP5, FAM3C, FCGR3B, FERMT2, FHL2, FMO3, FUCA1, GABRP, GADD45G, GALNT1, GGH, GLDC, GLUL, GOLGA8A,
GPC3, GPR37, GRAMD1C, GRB14, GREM2, HACD3, HAL, HHEX, HIC2, HLF, HMG20B, HNMT, HOXA5, HPD, HPX, HSD11B1, HSD17B6, HSP90AA1, IDO1, IER5, IFNAR1, IGF2BP3, IL32, IL6R, IQGAP2,
ITIH2, ITIH3, ITPR2, JAM3, KLHL2, KRT23, KRT5, LGMN, LIPC, LRRC15, LTF, LYPD3, MAOB, MAP3K7, MAP7, MAPK6, MBL2, MCOLN1, MERTK, MGLL, MITF, MKNK1, MPHOSPH8, MPPED2, MPZL2,
MT1E, MYCL, NDRG2, NINJ2, NKX3-1, NMT1, NQO2, NR2F2, OSBPL2, PAH, PAK1, PCSK6, PDGFRA, PDLIM5, PDZK1, PEG3, PI3, PID1, PLA2G4A, PLG, PLOD2, PLPP3, POR, PPBP, PPP2R1B,
PROM1, PSMG1, PSTPIP2, PTN, QRSL1, RAB11FIP1, RADX, RAPGEF2, RBP4, REV3L, ROBO1, RRAGC, RRP1B, RSRP1, RUFY3, RWDD1, S100A7, SCGB2A2, SCN3A, SERPINB3, SERPINC1, SERPIND1, SERPINF1, SH3BP4, SH3GL2,
SLC15A2, SLC25A13, SLC27A2, SLC2A10, SMARCA1, SNX3, SOBP, SOD2, SORBS2, SOSTDC1, SOWAHC, SPINK2, STK26, STXBP2, STXBP6, SYCP2, TAGLN, TCF12, TENT5A, TF, TFR2, TMED5, TMSB15A, TNFSF10, TOX3,
TPBG, TRAPPC3, TRIT1, TSPAN5, TUBB2A, TYRP1, UBE2G2, UGT2B4, VDAC1, VTN, YBX1, YME1L1, YTHDF1, ZBED1, ZEB1, ZKSCAN1, ZMAT3, ZNF395, ZNF721, ZNF91
